Organism: Homo sapiens
Source: Harmonizome dataset DeepCoverMOA Drug Mechanisms of Action
Set type: drug perturbation
Association: gene-small molecule associations by differential expression of gene following small molecule perturbation
Measurement: protein expression by mass spectrometry

High expression (100):
CCDC150, TMC4, VAV1, CFAP57, LIN7A, PKM, DZIP3, ACTBL2, EIF5A2, IER2, PRPS1, FKBP4, MRPS18C, SNX5, POTEE, SLC26A6, ZNF714, ZNF777, ZBTB7B, RPL31, RPL37A, ENTREP3, XDH, MYNN, SLC4A11,
LRFN3, ZNF22, TMEM14C, ADISSP, ERICH5, RHOT2, CCNYL1, ABCA13, ZNF175, ZNF675, KIAA1210, PLAAT3, NAF1, USP16, RPL11, ATP5F1C, FKBP1A, HECA, MAT1A, VIM, SFXN4, RPA1, ELK1, TRIM29, NUDT8,
RPS26P11, HECW1, TRMT61A, YTHDC1, TTC31, ABHD17C, UNC13D, KCNK1, MYH6, ARHGEF35, MRPL4, ABCC9, ARHGAP42, PCYT1B, SOCS2, MED30, SPAG17, DBN1, ZNF823, TJP1, NFYA, EMG1, HERC3, EEF1A1P5, ADAR,
RANBP17, MAP3K12, TYMS, GLT8D2, ZNF226, ZFHX4, MGA, KMT2B, ZBTB44, TECPR1, UQCR10, HEXIM2, TRAPPC13, TMEM222, F8A1, NR2C1, SURF2, IFITM3, THOC3, DESI1, DXO, AARS1, BET1, CAB39L, CYP51A1

Low expression (100):
- MYH7 (myosin heavy chain 7)
- SH2B3 (SH2B adaptor protein 3)
- TRIM62 (tripartite motif containing 62)
- RABEP2 (rabaptin, RAB GTPase binding effector protein 2)
- GAB1 (GRB2 associated binding protein 1)
- LSM11 (LSM11, U7 small nuclear RNA associated)
- ENO1 (enolase 1)
- TC2N (tandem C2 domains, nuclear)
- PBX3 (PBX homeobox 3)
- BTBD9 (BTB domain containing 9)
- BBS10 (Bardet-Biedl syndrome 10)
- SBSN (suprabasin)
- SGTB (small glutamine rich tetratricopeptide repeat co-chaperone beta)
- DNAH12 (dynein axonemal heavy chain 12)
- COL1A2 (collagen type I alpha 2 chain)
- NOVA1 (NOVA alternative splicing regulator 1)
- PPP2R5B (protein phosphatase 2 regulatory subunit B'beta)
- EPHX4 (epoxide hydrolase 4)
- FAT3 (FAT atypical cadherin 3)
- GEMIN7 (gem nuclear organelle associated protein 7)
- CCAR2 (cell cycle and apoptosis regulator 2)
- ZNF564 (zinc finger protein 564)
- SOS2 (SOS Ras/Rho guanine nucleotide exchange factor 2)
- ABCC3 (ATP binding cassette subfamily C member 3)
- SLC12A4 (solute carrier family 12 member 4)
- ELF4 (E74 like ETS transcription factor 4)
- CMTM4 (CKLF like MARVEL transmembrane domain containing 4)
- MIER2 (MIER family member 2)
- CCN2 (cellular communication network factor 2)
- FBXO33 (F-box protein 33)
- SLC27A3 (solute carrier family 27 member 3)
- MFAP3L (microfibril associated protein 3 like)
- SCAMP4 (secretory carrier membrane protein 4)
- FBN3 (fibrillin 3)
- TPST2 (tyrosylprotein sulfotransferase 2)
- TMX4 (thioredoxin related transmembrane protein 4)
- ASB13 (ankyrin repeat and SOCS box containing 13)
- NFYB (nuclear transcription factor Y subunit beta)
- SLC38A9 (solute carrier family 38 member 9)
- SAMD4A (sterile alpha motif domain containing 4A)
- PLEK (pleckstrin)
- CYB5D2 (cytochrome b5 domain containing 2)
- ZDHHC8 (zDHHC palmitoyltransferase 8)
- PSAP (prosaposin)
- TUB (TUB bipartite transcription factor)
- SARDH (sarcosine dehydrogenase)
- ADGRL1 (adhesion G protein-coupled receptor L1)
- MARK4 (microtubule affinity regulating kinase 4)
- IRAG1 (inositol 1,4,5-triphosphate receptor associated 1)
- SERINC5 (serine incorporator 5)
- TRAIP (TRAF interacting protein)
- IKZF5 (IKAROS family zinc finger 5)
- VSIG10 (V-set and immunoglobulin domain containing 10)
- CCDC82 (coiled-coil domain containing 82)
- IFT43 (intraflagellar transport 43)
- UBXN8 (UBX domain protein 8)
- SIGIRR (single Ig and TIR domain containing)
- TBC1D32 (TBC1 domain family member 32)
- FITM2 (fat storage inducing transmembrane protein 2)
- GGACT (gamma-glutamylamine cyclotransferase)
- DYSF (dysferlin)
- GAREM1 (GRB2 associated regulator of MAPK1 subtype 1)
- KIF26A (kinesin family member 26A)
- KCTD17 (potassium channel tetramerization domain containing 17)
- AP4M1 (adaptor related protein complex 4 subunit mu 1)
- SAP30L (SAP30 like)
- CLN3 (CLN3 lysosomal/endosomal transmembrane protein, battenin)
- LRIG3 (leucine rich repeats and immunoglobulin like domains 3)
- TM2D3 (TM2 domain containing 3)
- MKRN4P (makorin ring finger protein 4, pseudogene)
- HSBP1 (heat shock factor binding protein 1)
- BICRAL (BICRA like chromatin remodeling complex associated protein)
- SNRPF (small nuclear ribonucleoprotein polypeptide F)
- ZFYVE28 (zinc finger FYVE-type containing 28)
- TNFRSF21 (TNF receptor superfamily member 21)
- RASSF2 (Ras association domain family member 2)
- DOK1 (docking protein 1)
- VMA21 (vacuolar ATPase assembly factor VMA21)
- IFNGR1 (interferon gamma receptor 1)
- MIB2 (MIB E3 ubiquitin protein ligase 2)
- TPM1 (tropomyosin 1)
- FBXO44 (F-box protein 44)
- FN1 (fibronectin 1)
- ZNF296 (zinc finger protein 296)
- PPTC7 (protein phosphatase targeting COQ7)
- CYP24A1 (cytochrome P450 family 24 subfamily A member 1)
- GALT (galactose-1-phosphate uridylyltransferase)
- PAIP2 (poly(A) binding protein interacting protein 2)
- SLC25A30 (solute carrier family 25 member 30)
- ZNF805 (zinc finger protein 805)
- FBF1 (Fas binding factor 1)
- SPRYD3 (SPRY domain containing 3)
- PLA2G12A (phospholipase A2 group XIIA)
- SF3B4 (splicing factor 3b subunit 4)
- COQ5 (coenzyme Q5, methyltransferase)
- CHMP3 (charged multivesicular body protein 3)
- HDAC7 (histone deacetylase 7)
- ENDOV (endonuclease V)
- CCDC167 (coiled-coil domain containing 167)
- RASAL1 (RAS protein activator like 1)

Set: Bosentan
Link: https://pubchem.ncbi.nlm.nih.gov/compound/104865
